Gene set: LY-341495
Species: Homo sapiens
Database: Enrichr library LINCS L1000 Chem Pert Consensus Sigs
Set type: genes differentially expressed after treatment with a drug or compound
Resource: https://maayanlab.cloud/sigcom-lincs/#/Download

Up-regulated or higher (248):
KCNJ15, PRDX2, ZBTB1, SMAD1, APOB, MPO, PSMD6, QPRT, VAMP8, NPY, TPBG, BAZ2B, GLIPR1, CA2, DDX42, PSMA6, JUP, CTSC, OSBPL10, TLE4, NRIP1, RNASE2, SORBS1, MTHFD1, GDF15,
ZDHHC6, EFNB3, TACSTD2, SCGN, UXS1, FLNA, SOCS2, IL17RB, KCNMB1, PIK3R1, RAB32, ACSL5, ABL1, SP3, RNF125, ESR1, TNC, GOLGA8A, FHL1, MAP7, MSRA, EFR3A, MN1, CTSG, TRIB2,
S100P, PDE3B, NMI, IDH2, NCS1, CXCL6, TGFBI, AGL, NETO2, CASP4, GYG1, DHRS3, PRKCB, PPL, SFRP1, AK4, CDC25B, TRH, MITF, RAB11FIP2, HOXB2, PDE2A, IFITM1, HSPA8, IFITM3,
PROM1, TFPI2, CDC42, COL7A1, DTX4, COL4A6, CCNH, STK39, RRS1, OLA1, ASRGL1, IFT57, METAP1, HS2ST1, PFKFB3, UCP2, DAAM1, EPHA4, RAD23B, NT5E, CAMP, GREB1, TMEM123, SST, DEFA4,
SRGN, TIAM1, DEFB1, RPP38, WFDC2, PPP3R1, GALNT3, GREM1, SPOCK1, LSM12, PPP1R1A, CXCL8, SLCO3A1, RIPK4, LGALS8, BCAS2, GULP1, PRUNE2, NMT1, LCN2, CHN2, DLST, QPCT, NOL4, MUC4,
PLCB1, SMAD7, PLK1, SEZ6L2, CRYM, HSPB8, S100A12, ACTG2, BCL7A, SDC2, ITGA8, AP1S1, TPD52L1, STX1A, DEFA5, MMP10, EIF2S3, LYZ, ADAM19, ADCY9, BCL2A1, DLC1, RBBP8, FUCA1, INAVA,
RTN2, SP140L, CAP2, YWHAE, TEX10, CNN1, RABEP2, HACD1, BPI, CBX6, S100A9, RFC5, TNFRSF11B, TES, CYTL1, MET, FGF13, PPP1R12A, GPATCH8, NQO1, LY6E, S100A8, CHST1, CADM1, TULP4,
SPON1, CLC, PLP1, ZFHX3, CCL2, GUCY1A1, PRAME, APOH, EIF5A, PLOD2, CCNA1, ATP5F1C, DES, RBPMS, ACTN1, ATP6V1D, PPM1H, MICB, MLXIP, CEACAM8, CYTIP, TSPYL5, ISL1, CXCL5, JMJD6,
COX7B, DBN1, TRPS1, LMNB1, CITED2, XYLT1, MMD, ATP5MC3, PLN, CEBPA, TMX4, MMP7, KIT, CENPU, MS4A3, MGLL, NRGN, EMX2, TBC1D8, SNRNP25, NPAS2, PCSK1, ELANE, SVIL, EAPP,
HSPA1A, INPP5A, IGLL1, CD74, SRRM1, UGCG, PCP4, HPCAL4, ADGRA3, LDOC1, DCK, GNAS, GPNMB, CXCL1, CD200, TF, PHACTR2, MMP9, TXNDC9, SMC1A, DENND1B, FARP1, NMU

Down-regulated or lower (244):
ASNS, IL2RG, ABLIM1, UBL5, FABP7, TAGLN, PIEZO2, CTH, F3, RFTN1, KCTD12, DEPP1, TUBB2B, CSRP2, CXCL13, KDM5D, C1QA, PKP2, VWF, DHRS2, GPX1, HSPA6, TIE1, BEX3, DDX3Y,
COL11A1, TMEM45A, SGMS1, SCD, GATA6, EEF1D, LAMA2, AOC1, TNNC1, TAF10, ASPN, LRRC15, FAM114A1, ENPP4, FKBP9, TSPAN8, MAGED2, WDTC1, DIPK1A, SGCE, TMEM255A, ELP1, GPRC5A, ZSCAN18, HMOX1,
LEF1, YBX3, PI3, ABCA6, CST1, KDR, GSTA4, HERPUD1, GSTT1, NEFH, FBLN5, PDGFRA, COL3A1, HOPX, TCEAL9, RRP12, LY96, NUP85, CD151, AHCYL2, PDGFA, RABAC1, TBC1D31, ISLR, AKAP8L,
PEG10, MATN2, EGFL6, TFF1, ASAP3, SLAMF7, CHAC1, ALDH2, FBLN2, PDGFD, GAS6, ZNF423, C1QB, ANOS1, CXCL9, DDIT4, LTA4H, CYP27B1, SFTPB, POLR2L, MAGEA6, CRISPLD2, XK, YTHDF1, SCGB2A2,
MINDY1, LMCD1, SPRED2, KRAS, MZB1, KDELR3, NAT1, KDM3A, FCGRT, FBN2, ALDH5A1, TFF3, EIF1AY, DAD1, ADIRF, SIRT3, PBX1, TKTL1, PRELP, ARHGEF12, CALCA, DYRK3, SRPX, GZMH, CLIC5,
IFI27, SELP, FIS1, CTTN, COPA, EIF3G, MFAP4, RPS5, GLUL, DCN, COL9A2, EFEMP1, AIM2, DDAH1, AGTR1, PRDX4, AKR7A3, TTN, TCTA, ANG, MFAP2, TMEM176B, RPS4Y1, ASS1, COXFA4L2,
UAP1, CDKN1B, ADGRG2, SCNN1A, ATF4, AQP9, BET1, PIP, G0S2, FKBP11, RPL13A, POSTN, AKR7A2, CAPN2, SPINK5, DNAJB2, RNH1, FAM107A, CYBRD1, ID3, SFTPA2, PTN, RAMP3, ATF3, PRDX1,
CCL4, EIF3F, TBL2, VAMP1, NR2F1, ZFPM2, ITPRID2, CTSK, SEC31A, STX10, CRIP1, FBXL12, HEY1, QKI, FGG, COMP, MARCKS, APOLD1, ZNF266, MT1M, SPARC, ICAM2, NOTCH3, PSAT1, PTGDS,
SPOCK2, TUBB2A, MORC4, PYCR1, HSD17B12, TMEM14A, SMIM7, CDH5, PRSS8, ALDH18A1, RBM34, MAGEA3, RARRES2, STXBP2, TEK, PRDX6, COL5A2, TNFRSF17, PBX3, PLEKHJ1, CLEC3B, TIMP3, ID1, NT5DC2, HMGCS1,
IMPDH2, ADGRF5, TMEM176A, CYP51A1, ITGBL1, JAM2, NELL2, KRT14, ARHGAP29, NEK9, PTPRE, IGF2BP3, SLC39A14, CD40, UGDH, CD99, RBP1, ANK2, SYBU
